Organism: Homo sapiens
Source: DSigDB
Evidence: expression signature from Connectivity Map microarrays

Down in HL60 cells (1):
SLC16A3

Down in MCF7 cells (373):
ABHD10, ACAD8, ACP6, ADAT1, ADO, AGGF1, ALAS1, AMACR, AMIGO2, ANGEL2, ANKRA2, ANKRD46, ANKRD49, ARMC8, ARMCX1, ARMCX5, ASB13, ASF1A, ASTE1, ATMIN, B3GNT2, BBS10, BBX, BLM, BRCA1,
BRD3OS, BRINP3, C17orf75, C1QTNF3, C1QTNF3-AMACR, C6orf120, CAMSAP2, CANT1, CASP8, CBR3, CCDC51, CCDC90B, CCNF, CDC123, CDC7, CDKN2C, CEP57, CEP68, CES2, CETN3, CMAS, CNPY2, COG2, CPOX, CPT2,
CRNKL1, CSTF2T, CUL5, CUTC, CYREN, DARS2, DCLRE1A, DDIT4, DDX28, DDX50, DENND2D, DERA, DET1, DGCR8, DNAAF2, DNAJA3, DNAJC17, DNMT3B, DOLK, DUS2, ECI2, EEF2KMT, EIF2B3, EIF3A, EIF4ENIF1,
EIF5, ELF3, ELL3, ELP1, EMC2, ENOX2, EOLA1, EOLA2, ERCC5, ERCC6L, ERI2, EXOSC7, FADD, FAM50B, FAM86B1, FAM86B2, FAM86C1P, FAM86DP, FAM86FP, FANCF, FANCL, FARSA, FASTKD3, FBXL5, FBXO38,
FBXO9, FBXW2, FEZ1, FICD, FJX1, FLAD1, FPGT, FUT8, FZD2, FZD4, GCA, GEMIN2, GEMIN4, GEMIN6, GLRX2, GLT8D1, GOLGA5, GPALPP1, GRSF1, GTF2E1, GTF2H2, H3-3A, H3-3B, HCCS, HEATR6,
HIRIP3, HOXB7, HOXC6, HPF1, HSPBAP1, ICE2, IDH1, IFRD1, INTS3, INTS5, IVNS1ABP, JADE2, JRKL, KANK1, KANK2, KHNYN, KIF11, KLHL20, KLHL9, KNOP1, KRCC1, KRIT1, LCMT2, LGR4, LIAS,
LMNB1, LOC100287590, LOC81691, LRRC8D, MAP3K7, MAT2A, MCRS1, MEAK7, MED7, MEN1, METTL1, METTL13, METTL5, MFAP3L, MID1, MIEF1, MIR1236, MIR1306, MIR4738, MKKS, MKS1, MLH3, MLYCD, MOCS2, MORC2,
MPHOSPH8, MPPED2, MROH7, MROH7-TTC4, MRPL39, MRPL46, MRPL58, MRPS31, MTERF3, MTIF2, MTMR4, MYBL1, MYD88, NAGK, NAP1L2, NAT1, NELFE, NFX1, NGLY1, NKAPD1, NMI, NOL12, NOL3, NOL8, NOTCH2,
NSMCE4A, NSUN5, NT5C1B-RDH14, NUFIP1, ORC3, ORC5, OSGEPL1, OXLD1, OXSM, PAAF1, PAFAH1B1, PAGR1, PAIP1, PAK1IP1, PALB2, PATZ1, PCDHA1, PCDHA10, PCDHA11, PCDHA12, PCDHA13, PCDHA2, PCDHA3, PCDHA4, PCDHA5,
PCDHA6, PCDHA7, PCDHA8, PCDHA9, PCDHAC1, PCDHAC2, PCF11, PCYOX1L, PDCD11, PDCD2, PDCD5, PDCD6, PDSS1, PEX11B, PEX12, PEX16, PIK3R1, PIMREG, PMS1, PNN, POGK, POGLUT2, POLI, POLR3B, POP1,
PPP1R3D, PRDM4, PRIM1, PRORP, PRR15L, PRR3, PSMG1, PUS7L, PYROXD1, RAB20, RAB27A, RANBP2, RANBP6, RBM8A, RDH14, RFX5, RHOBTB1, RIOX1, RIOX2, RPP40, RRS1, RSAD1, RTF1, RWDD2A, S100PBP,
SAC3D1, SACS, SAMM50, SAXO6, SCO2, SEH1L, SEPHS2, SETX, SIKE1, SKP2, SLC1A5, SLC24A1, SLC25A12, SLC25A28, SLC33A1, SLC37A4, SLF2, SOCS2, SPATA7, SPC25, SRGAP2, SRGAP2D, SRSF3, SRSF7, STARD13,
STARD7, STK10, STK38L, STN1, SUOX, TASOR, TBC1D16, TBC1D30, TBC1D31, TBCCD1, TDP2, TERF1, TFB1M, TFIP11, TGFBRAP1, THAP4, THAP7, THYN1, TIA1, TMA16, TMCC1, TMEM177, TMEM186, TMEM187, TMEM243,
TNFRSF1A, TNFRSF21, TRAPPC12, TRIM16, TRIM27, TRIM45, TRMT1L, TRMT61B, TSEN2, TSPYL5, TTC4, TTI1, UBL4A, UBR7, UCHL5, UFL1, USP15, UTP14A, UTP14C, UTP6, VANGL1, VAV3, VEZF1, VIPAS39, VPS33B,
WDR3, WDR5B, WDR74, XBP1, XPC, ZBED8, ZBTB24, ZBTB3, ZC3H14, ZC3H4, ZMYND8, ZNF184, ZNF189, ZNF200, ZNF23, ZNF239, ZNF248, ZNF277, ZNF302, ZNF623, ZNF7, ZSCAN16, ZSCAN32

Up in MCF7 cells (218):
SFPQ, RGPD8, SLC19A2, SRF, ZFY, H3C10, DLX2, SOX9, WAC, ATP13A3, POU2F1, KLHL20, WSB1, RARG, MEF2A, YAF2, KAT6A, YTHDC1, NFAT5, KHDC4, RHOBTB3, HOXC13, EED, ACVR2A, ATP1B1,
RBM4, EPHA2, NR3C1, ETNK1, ZBTB43, SGPP1, DUSP4, CTDSP2, FOSL2, H2BC21, EFNB2, CCNT1, MSL2, RGPD5, KPNA4, LOC441155, WEE1, ZNF335, TCF25, RIOK3, RIT1, KLF5, NEU1, MAFF, NUP58,
CCN1, STX3, ZNF654, NFYA, H2AC8, H3C12, NXF1, RASSF1, RBM15, ENSA, RGPD3, CD55, H3C3, RGS16, JUN, IP6K2, CYP1A1, SEC24A, H2AC7, ZNF292, ZNF451, CLK4, SAT1, H3C2, UBE2H,
BHLHE40, MORC3, ATP6V1G2-DDX39B, VCPIP1, FLCN, DUSP8, CGA, H3C7, MAFG, GLS, PSPC1, H3C4, BCL6, THAP1, TBC1D15, ZFX, ATP2B1, IRS2, PUM1, N4BP2L2, IER5, RBM48, PI4K2A, LDLR, CDKN2AIP,
PPP4R3A, DDX39B, FERMT2, AMOTL2, AKAP9, ZC3H11A, EDN1, DUSP3, TIPARP, RLF, ZMYM2, GABARAPL3, BRWD1, BTG1, H3C6, DUSP1, CITED2, ZBTB17, TSKU, FAM193A, KMT2A, PTBP2, H3C1, H3C8, TRA2A,
TXNIP, RSRC2, EIF1, AKIRIN1, OSER1, SLC6A6, PRDM10, KDM6A, HBP1, EGR1, PNRC1, ZBTB11, CCDC186, SUN1, PRSS22, ADM, HNRNPD, YPEL5, ELOB, GPRC5A, REL, LINS1, KLF6, SLC38A2, RGPD6,
SETDB1, TNFRSF10B, CLDN1, OGA, AMD1, TENT5A, RSF1, ATF7IP, ZNF143, CCNL2, PLAGL2, ID3, ATG14, HCFC2, KLF10, H3C11, CCNL1, SIK3, RBM14-RBM4, CXCR4, PDS5B, THBS1, SOCS5, MED13L, ATF3,
NUP160, GABARAPL1, ITCH, RYBP, MIR612, PHLDA1, FOS, ID1, MCL1, H2AC4, NACA, ZNF281, PPP1R15A, CTTN, RGPD4, ZNF430, HSF2, JUND, SWAP70, ZMYM5, NR4A2, KLHL24, NEAT1, AKAP8L, CLK1,
ZBTB40, PEX13, CCDC88C, SKIL, BRD4, SERTAD3, MED6, GOLGA4, GEM, UBXN7, PCDH9, H2AC18, TUFT1, AVPI1, H2AC19, SNORD84, PDP1, DCP1A

Down in PC3 cells (32):
- ACAD8 (acyl-CoA dehydrogenase family member 8)
- CDC7 (cell division cycle 7)
- CTC-338M12.4 (uncharacterized LOC101928649)
- EIF5 (eukaryotic translation initiation factor 5)
- FAM86B1 (family with sequence similarity 86 member B1 (gene/pseudogene))
- FAM86B2 (family with sequence similarity 86 member B2)
- FAM86C1P (family with sequence similarity 86 member C1, pseudogene)
- FAM86DP (family with sequence similarity 86 member D, pseudogene)
- FAM86FP (family with sequence similarity 86 member F, pseudogene)
- FBXW2 (F-box and WD repeat domain containing 2)
- FPGT (fucose-1-phosphate guanylyltransferase)
- JRKL (JRK like)
- KRCC1 (lysine rich coiled-coil 1)
- MIA3 (MIA SH3 domain ER export factor 3)
- MPHOSPH8 (M-phase phosphoprotein 8)
- MRS2 (magnesium transporter MRS2)
- NAP1L3 (nucleosome assembly protein 1 like 3)
- NMI (N-myc and STAT interactor)
- PAFAH1B1 (platelet activating factor acetylhydrolase 1b regulatory subunit 1)
- PNN (pinin, desmosome associated protein)
- POP1 (POP1 ribonuclease P/MRP subunit)
- RAB27A (RAB27A, member RAS oncogene family)
- RIOX1 (ribosomal oxygenase 1)
- RSAD1 (radical S-adenosyl methionine domain containing 1)
- SIPA1L1 (signal induced proliferation associated 1 like 1)
- SRSF7 (serine and arginine rich splicing factor 7)
- SYNJ2 (synaptojanin 2)
- TARS2 (threonyl-tRNA synthetase 2, mitochondrial)
- TRIM68 (tripartite motif containing 68)
- TRMT2B (tRNA methyltransferase 2B)
- WDR5B (WD repeat domain 5B)
- ZNF365 (zinc finger protein 365)

Up in PC3 cells (34):
ADM, ANKRD12, AREG, ATF3, AVPI1, CD55, CDKN1A, CHAC1, CTH, CXCL2, DDIT4, DSC2, DUSP1, EFNA1, ETS2, GDF15, GEM, GPRC5A, HERPUD1, IL6, IL6R, IRS2, KLHL24, MAFF, NFAT5,
PPP1R15A, PTGS2, SLC19A2, SMOX, STC2, STX3, TENT5A, TGFB2, TNFAIP3

Compound: bisacodyl
